Organism: Homo sapiens
Source: Enrichr library LINCS L1000 Chem Pert
Set type: genes differentially expressed after treatment with a drug or compound
Resource: https://clue.io/

Up-regulated or higher (57):
IL16, DICER1, B3GALT1, SYNGR3, CDHR1, APEH, CD81, TP53BP1, AMT, ABHD2, ZNF586, CACNA1D, INVS, C6orf62, EML3, FPGS, ADH5, TMEM258, ENSA, ATXN7L1, ADRA1A, MELK, ANKRD12, STIMATE, MMP1,
AMZ2, ARL4C, HSP90B1, RNF34, IGHM, EP300, NREP, ARFIP2, PTK2B, ABHD5, ANK1, LOXL1, HSPH1, IL17RC, ERGIC3, ERLIN1, RITA1, ARG2, BSPRY, ECD, SLC5A6, ABCC2, HHLA1, CLN3, FN1,
ALDOB, JPT2, CTRB2, ADD3, MBNL2, CGREF1, CASZ1

Down-regulated or lower (37):
ACRV1, ADAP1, AFF1, ALDH9A1, ALDOA, ATP2B1, ATP6V0A1, BAHCC1, BNIP3, CD8B, CLEC1B, COCH, DTNB, ECPAS, EPB41L1, IDH3A, INPP1, ITCH, KIAA0319L, LINC00574, LINC01565, MYCBP2, NPAS2, NPEPL1, NPRL3,
P2RY14, P2RY2, PIN1P1, PKLR, PPID, RBCK1, REEP4, RPA1, RREB1, SOX11, WNT7A, WSB2

Gene list: CPC018 HEPG2 6H-ch 55-10.0
